GRIA2
Homo sapiens, Harmonizome dataset LINCS L1000 CMAP CRISPR Knockout Consensus Signatures

glutamate receptor, ionotropic, AMPA 2. Glutamate receptors are the predominant excitatory neurotransmitter receptors in the mammalian brain and are activated in a variety of normal neurophysiologic processes. This gene product belongs to a family of glutamate receptors that are sensitive to alpha-amino-3-hydroxy-5-methyl-4-isoxazole propionate (AMPA), and function as ligand-activated cation channels. These channels are assembled from 4 related subunits, GRIA1-4. The subunit encoded by this gene (GRIA2) is subject to RNA editing (CAG->CGG; Q->R) within the second transmembrane domain, which is thought to render the channel impermeable to Ca(2+). Human and animal studies suggest that pre-mRNA editing is essential for brain function, and defective GRIA2 RNA editing at the Q/R site may be relevant to amyotrophic lateral sclerosis (ALS) etiology. Alternative splicing, resulting in transcript variants encoding different isoforms, (including the flip and flop isoforms that vary in their signal transduction properties), has been noted for this gene. [provided by RefSeq, Jul 2008] (NCBI Entrez Gene Database, 2891)

Link: https://ncbi.nlm.nih.gov/gene/2891
Set type: gene perturbation
Association: gene-gene associations by differential expression of gene A following perturbation of gene B
Measurement: gene expression by L1000 assay

Increased expression (250):
XPO7 PROM1 SPRED2 SFRP1 A2M CD93 CX3CL1 PNMA8A COPS7A DPYD ATP1A1 AKAP8 SSBP2 DLK1 ANPEP WDR7 SPARC CXCL14 NTRK2 FGFR3 KRT5 ACAT2 APLP2 LY75 TMX4
NID1 ADGRL2 NEBL PRAME SYNM TRPS1 NAV2 KRT14 MMP12 CD74 IL27RA TRIP13 CRABP2 FCGBP ZNF318 PRKDC LMNB1 NFIB PTDSS1 OLFM1 GABRP MX2 KRT15 NFAT5 PLCB1
TCN1 HS2ST1 PRKCA PDE4B PEG3 CRABP1 SDC2 SPRY4 TRIM29 FTO PCOLCE2 TXLNA ZNF331 MARCKSL1 NES SUCLG2 PRPF4 LYZ HLA-DQA1 ELF5 NFATC3 PTPRN2 GNAQ TREM1 FABP7
DIRAS3 RPS4Y1 HEY1 ROBO1 ACTG2 MYH11 TNS1 HLA-DRA ASAP1 LAMP3 SYT1 NR2F2 EOGT EML4 GNAS SRPRA SORL1 PTCH1 NR3C2 PDE8B AQP3 VWF GOLGA8H PLK1 FKBP10
TNC SERPINA1 EXPH5 MCAM CRYBG1 SNX1 EDNRA SORBS2 MGP PCYOX1L TGOLN2 ANP32E MAGED1 NUCKS1 SELL HDAC1 SRGN UBE2E3 ALDH5A1 CD96 TARBP1 PLAT GPSM2 IMPDH2 GPM6B
TRIM14 CD302 TFDP1 IFI16 FANCI UNC13B MMP16 GRAMD1C ARHGEF40 EDN3 ZNF512B AGO1 IDH2 ADCY3 RXYLT1 IRAK3 SCAMP1 MTHFD1 NCALD MLEC KIF20A SMC2 MAB21L2 RARRES1 LANCL1
MAOA SLC5A6 SYNE2 GNE RRM1 SLC39A8 BCL11A TYRP1 PBK KARS1 TUBB2A SEPTIN9 ERAP1 SLC25A37 CHD4 CPQ ASCL1 MRTFB TAF9B PTPRZ1 PLPP3 CANX CDH3 NCAPD3 ZNF185
SF3B3 PBX3 SVIL LMO2 TSPYL5 PHB2 TFCP2L1 NPM3 PPIP5K2 LIG1 NDRG2 SLC2A3 GPRASP1 ISL1 SOBP CBX5 EPRS1 CDH5 ID4 DMXL2 ADAT1 MIA MTR NOLC1 TNKS
ZFP36L2 HYOU1 NUP93 ASAP2 LAPTM5 UBR7 ADAMTS3 TPX2 ARHGEF9 BCL2 ASF1B MAGEA11 SLC22A4 ICMT BCL2A1 HNRNPUL1 ARHGAP6 MTMR4 IGF1 ZCCHC2 C1RL ZNF274 SCGB1A1 CH25H CCNF
LMAN1 HGSNAT SOSTDC1 WWP2 ADD3 SHCBP1 WWOX ENO2 NFASC NSD2 RGS5 OLFM4 HLA-DRB1 PGAP1 SAXO6 TBX3 GALNT11 CYP4F3 FBP1 KIF15 NCAPG2 NETO2 PRSS12 WFDC2 IARS2

Decreased expression (248):
CHAC1, HERPUD1, PLAAT3, H1-2, ASNS, TPD52L1, H2BC12, TSPAN8, HSPA1A, H2AC6, CHIC2, LRRC15, ATF3, GATA6, TNNT1, DDIT3, NXN, GJA1, BLVRB, HSPA6, TNFRSF12A, IER5, SLC38A2, PHLDA2, AGR2,
AMDHD2, H2BC5, SPINK1, DCN, SULT1C2, HSPB8, TNFSF10, RRAGA, SLPI, ASS1, EVI2A, CRCT1, CD55, LUM, GADD45A, GPRC5A, TUFT1, EGR1, CEMIP, GAS6, AMIGO2, DNAJA3, SFRP4, BIK, RHOD,
CITED2, DNAJB9, MYRF, FIS1, PLK2, TARS1, RAB9A, CYB5A, PPP1R15A, ALDH2, STC2, CKS2, CCNG2, AKR1B1, TAX1BP3, GUSBP3, ANXA4, CST1, MICAL2, AGT, HMOX1, UPP1, EIF5, SST, METRN,
SLC3A2, JCHAIN, CTH, ANXA3, CILP, EREG, DSE, ELL2, LOXL1, COMP, FBLN1, PSMA6, MAP7, COMMD3, H2BC9, DUSP5, OPN3, TPSAB1, TMEM126B, HSPB1, F2RL1, TPST2, CKM, ANKRD10, TRIM16,
SLC38A1, IL18, TST, AKR1B10, CXCL11, MALL, HPGD, ALDH3A2, AKR1C3, MORC4, GTF2B, CA2, CRYAB, MYL11, CEBPG, CLEC3B, MPC2, ECM2, SAR1B, GPX1, POLDIP2, FADS3, RTN2, TNFRSF17, COL11A1,
PERP, LSR, BMP4, MOSPD1, INHBB, PSEN1, PXDC1, AMOTL2, CLU, HSPA2, NDUFS7, KCNS3, DUSP14, SMAD7, TSPAN15, MNAT1, ASPN, FSTL3, SLC1A3, CLDN7, ZNF91, CLGN, BUD31, FILIP1L, FOXD1,
INHBA, WTAP, TFF2, TM4SF4, WSB1, RBKS, RABAC1, FST, PDLIM1, TNFSF9, SERPINB1, KLK5, PIEZO2, ZNF281, TRAM1, INPP4B, MZB1, VAMP8, COPS2, ABCA8, ECM1, REG1A, ARPP19, ABHD4, SLC7A11,
TMEM259, LRRC1, CAPG, UFM1, HILPDA, H2AC8, LIF, LPAR1, SLN, AAMDC, TMEM70, TSC22D2, CXCL10, PAWR, LCN2, C21orf91, TGM3, BLNK, NAV3, TGFB1, S100A10, RIT1, ELF3, SPON1, EFEMP1,
NNMT, ATP6V1D, THBS2, NUDT9, POLR2J, CDC34, MPHOSPH8, STYXL1, APOC1, TNIP1, BCAS4, RALA, TIPARP, TAF9, RARRES2, RNF103, HPGDS, TNFAIP2, TTN, HTR2B, FTH1, CRK, MOB4, S100A7, HDAC9,
CIDEC, SGCB, LRRC17, MAP1LC3B, ME1, HTRA1, NVL, HMGCS1, AKAP17A, GNAO1, LGALS8, TNNC1, PLAAT4, MYL1, GPX3, PDCD10, AIM2, AEBP1, CDKN1C, KLHL41, AKR7A3, CDA, RAMP1
